Set: LJP005 SKBR3 3H-SB590885-0.37
Species: Homo sapiens
Database: Enrichr library LINCS L1000 Chem Pert
Set type: genes differentially expressed after treatment with a drug or compound
Resource: https://clue.io/

Up-regulated or higher (38):
ACTA2, ADRB2, AQP1, ASNS, ATF3, CEACAM6, CH25H, CHN1, DDIT3, DUSP5, EEF1A2, EGR1, EGR2, F3, FABP5, FAS, GLIPR1, GPNMB, HBB, IER3, IFI27, IL1R2, JAM3, LGALS3, LTF,
PSAT1, PTN, PTP4A1, RHOB, SEMA4C, SLPI, SNAP25, SPP1, STC2, SUB1, TIPARP, TSPAN7, ZFP36L1

Down-regulated or lower (16):
ID2 KRT23 ACSL1 DKK1 COL3A1 TNFAIP6 COL5A2 CXCL9 FOLH1 PRKCH RARRES1 SPARC CD38 SOX9 TFPI LIMCH1
